# BRD-A28746609_-666_MCF7_24.0_h_10.0_um

Organism: Homo sapiens
Source: Harmonizome dataset LINCS L1000 CMAP Signatures of Differentially Expressed Genes for Small Molecules
Set type: small molecule perturbation
Association: gene-small molecule associations by differential expression of gene following small molecule perturbation
Measurement: gene expression by L1000 assay

Increased expression (74):
1060P11.3, AKAP8L, ALDH1A3, AMIGO2, APOD, ATP5PD, AURKA, AXL, BEX1, CA2, CAV1, CAV2, CCN2, CD44, CD9, CLC, COCH, CRIM1, CUX2, DEFA4, DENND5A, EPAS1, EREG, FNBP1, FSTL1,
FTH1, GABBR2, GJA1, GSN, H2BC4, H2BC8, HOMER3, IGFBP7, INHBB, IQCE, ITGB4, ITGB5, JMJD6, MICAL1, MPP1, MS4A3, MT1E, NCF1C, NPTX2, NRIP3, NT5E, NTS, PDLIM7, PHF1, PHLDA1,
PHLDA2, PRG2, RGCC, RNASE1, RTN2, RUBCNL, S100A12, SDC3, SEC62, SLCO1B3, SNX10, SPARCL1, TCF3, TCL1A, TNNT1, TPM1, TPM2, TPSAB1, TPSB2, TUBA4A, VEGFA, XIST, ZIC1, ZNF423

Decreased expression (113):
- RRM2 (ribonucleotide reductase regulatory subunit M2)
- SGCE (sarcoglycan epsilon)
- TMEM97 (transmembrane protein 97)
- CYB5A (cytochrome b5 type A)
- TPI1 (triosephosphate isomerase 1)
- ATP1B1 (ATPase Na+/K+ transporting subunit beta 1)
- UGCG (UDP-glucose ceramide glucosyltransferase)
- SRSF1 (serine and arginine rich splicing factor 1)
- ADH5 (alcohol dehydrogenase 5 (class III), chi polypeptide)
- MAGED1 (MAGE family member D1)
- GNPDA1 (glucosamine-6-phosphate deaminase 1)
- PEG10 (paternally expressed 10)
- NQO1 (NAD(P)H quinone dehydrogenase 1)
- SLC2A3 (solute carrier family 2 member 3)
- HADH (hydroxyacyl-CoA dehydrogenase)
- DNAJB1 (DnaJ heat shock protein family (Hsp40) member B1)
- ARF1 (ARF GTPase 1)
- BACE2 (beta-secretase 2)
- TCN1 (transcobalamin 1)
- PSME3 (proteasome activator subunit 3)
- SIAH2 (siah E3 ubiquitin protein ligase 2)
- G3BP1 (G3BP stress granule assembly factor 1)
- MAP7 (microtubule associated protein 7)
- TNFRSF11B (TNF receptor superfamily member 11b)
- UBE2C (ubiquitin conjugating enzyme E2 C)
- XBP1 (X-box binding protein 1)
- C2CD5 (C2 calcium dependent domain containing 5)
- UCP2 (uncoupling protein 2)
- ASCL1 (achaete-scute family bHLH transcription factor 1)
- TFF3 (trefoil factor 3)
- HILPDA (hypoxia inducible lipid droplet associated)
- ALG8 (ALG8 alpha-1,3-glucosyltransferase)
- YWHAB (tyrosine 3-monooxygenase/tryptophan 5-monooxygenase activation protein beta)
- GALNT6 (polypeptide N-acetylgalactosaminyltransferase 6)
- SPEN (spen family transcriptional repressor)
- MUC1 (mucin 1, cell surface associated)
- H2AX (H2A.X variant histone)
- CDK1 (cyclin dependent kinase 1)
- SORBS2 (sorbin and SH3 domain containing 2)
- HES1 (hes family bHLH transcription factor 1)
- TM9SF2 (transmembrane 9 superfamily member 2)
- YWHAE (tyrosine 3-monooxygenase/tryptophan 5-monooxygenase activation protein epsilon)
- TMED10 (transmembrane p24 trafficking protein 10)
- DTL (denticleless E3 ubiquitin protein ligase adapter)
- KRAS (KRas proto-oncogene, GTPase)
- AKR1B10 (aldo-keto reductase family 1 member B10)
- TUG1 (taurine up-regulated 1)
- AKR1C3 (aldo-keto reductase family 1 member C3)
- PTBP3 (polypyrimidine tract binding protein 3)
- EMG1 (EMG1 N1-specific pseudouridine methyltransferase)
- FOXJ3 (forkhead box J3)
- IDH1 (isocitrate dehydrogenase (NADP(+)) 1)
- DNAJC12 (DnaJ heat shock protein family (Hsp40) member C12)
- FAR2 (fatty acyl-CoA reductase 2)
- AKR1C1 (aldo-keto reductase family 1 member C1)
- BNIP3 (BCL2 interacting protein 3)
- RCAN1 (regulator of calcineurin 1)
- TACSTD2 (tumor associated calcium signal transducer 2)
- IGFBP5 (insulin like growth factor binding protein 5)
- TFF1 (trefoil factor 1)
- KRT7 (keratin 7)
- RNMT (RNA guanine-7 methyltransferase)
- STAG2 (STAG2 cohesin complex component)
- CPNE3 (copine 3)
- MELK (maternal embryonic leucine zipper kinase)
- TM9SF4 (transmembrane 9 superfamily member 4)
- SRP54 (signal recognition particle 54)
- NET1 (neuroepithelial cell transforming 1)
- TXNDC9 (thioredoxin domain containing 9)
- NOLC1 (nucleolar and coiled-body phosphoprotein 1)
- TCIM (transcriptional and immune response regulator)
- CFB (complement factor B)
- PSMD10 (proteasome 26S subunit, non-ATPase 10)
- S100A14 (S100 calcium binding protein A14)
- EED (embryonic ectoderm development)
- UBE2A (ubiquitin conjugating enzyme E2 A)
- THAP12 (THAP domain containing 12)
- PCNA (proliferating cell nuclear antigen)
- MTHFD2 (methylenetetrahydrofolate dehydrogenase (NADP+ dependent) 2, methenyltetrahydrofolate cyclohydrolase)
- TM4SF1 (transmembrane 4 L six family member 1)
- SEPTIN2 (septin 2)
- ANXA9 (annexin A9)
- GATA3 (GATA binding protein 3)
- IGF1R (insulin like growth factor 1 receptor)
- LARP4B (La ribonucleoprotein 4B)
- FGG (fibrinogen gamma chain)
- CDK4 (cyclin dependent kinase 4)
- B4GALT5 (beta-1,4-galactosyltransferase 5)
- NOTCH2 (notch receptor 2)
- M6PR (mannose-6-phosphate receptor, cation dependent)
- MBP (myelin basic protein)
- RNASE4 (ribonuclease A family member 4)
- VPS72 (vacuolar protein sorting 72 homolog)
- TOP2A (DNA topoisomerase II alpha)
- MCM6 (minichromosome maintenance complex component 6)
- EAPP (E2F associated phosphoprotein)
- PGD (phosphogluconate dehydrogenase)
- TUBB (tubulin beta class I)
- WFDC2 (WAP four-disulfide core domain 2)
- SOX4 (SRY-box transcription factor 4)
- PEX11B (peroxisomal biogenesis factor 11 beta)
- KDM5D (lysine demethylase 5D)
- BEX3 (brain expressed X-linked 3)
- NFKBIA (NFKB inhibitor alpha)
- PRKAR1A (protein kinase cAMP-dependent type I regulatory subunit alpha)
- SMAD1 (SMAD family member 1)
- TOMM70 (translocase of outer mitochondrial membrane 70)
- FEN1 (flap structure-specific endonuclease 1)
- HPRT1 (hypoxanthine phosphoribosyltransferase 1)
- HK2 (hexokinase 2)
- AKR1C2 (aldo-keto reductase family 1 member C2)
- COPS7A (COP9 signalosome subunit 7A)
- DCTN5 (dynactin subunit 5)
